Organism: Mus musculus (genes given as human orthologs)
Source: Harmonizome dataset RummaGEO Gene Perturbation Signatures
Set type: gene perturbation
Association: gene-gene perturbation associations by differential expression of genes across RNA-seq samples from NCBI GEO
Measurement: gene expression by RNA-seq

Increased expression (468):
SLCO1B3, JMJD6, SPRY4, GMDS, SEMA4A, PDE4C, RSPH1, CIROZ, NFAM1, BOK, CHKA, TXLNB, KDM6B, RAPGEFL1, ITPR3, INPPL1, LAMC1, ACSS1, CYP39A1, SATB2, TRIB3, UBIAD1, SLC39A14, RHOF, PCYT1B,
TAS1R1, NSG2, BCAR3, KPNA1, OR6Y1, TSPAN8, MSS51, MAP3K19, EHD4, POU2F3, ZHX3, ZNF410, CTSA, CBLN2, CLTC, MCM4, DENND1B, PRKD2, EPX, C1QTNF6, SEMA5A, EPHB2, ROCK2, VMA21, DNASE2,
PTGIR, CTHRC1, GPT2, DTNBP1, SOX13, TMC3, SYNDIG1L, DLG4, XRCC2, PLXDC1, CD33, HDAC1, ID3, SLC39A8, STK35, DLG3, CEP41, MAP4K3, PIM2, GMNN, NUCB2, CDC6, ATP13A2, MTRF1, CAPSL,
ATP23, TTC38, SLC38A7, TCF3, APBB2, WDR76, ARHGAP29, PADI2, SPSB1, TLR4, HSPA1L, SUOX, PIP5K1B, MTBP, ORC4, ATXN1, IFI27L2, ADARB2, DCBLD1, KCNJ9, MINDY2, UNC93B1, TJAP1, MEIS2, RARRES1,
REL, FOXO4, PDGFA, EN2, ZCWPW1, FOSB, DNAH8, ELFN1, CCL25, DRC1, CLCN1, ERMP1, SYTL2, ZBTB18, SH3D19, TOR3A, PPP2R5B, PLEK, SLC37A2, ALDH18A1, SLAMF9, CAV2, MAST4, TMEM98, PDZD4,
CACNA2D4, STXBP1, IVD, LGR5, TSC22D3, TRIM35, ZEB2, ABHD16A, HSD11B1, WNT10B, KIRREL1, NSMCE3, CAMK2N2, P2RY13, BHLHE40, CACNA1H, FGD2, P2RX3, ORC6, LEKR1, GFOD1, CYRIA, DONSON, MSH5, BCL7A,
INF2, CXCR2, PGF, LRRC8B, CTH, ACSF2, EGFL6, SKI, SHMT2, SMPD1, RAB36, CPD, HS3ST2, S1PR3, CHD7, EBI3, CD180, PLCG1, SLC43A3, LARP4, BLK, PRTG, RGS14, C2orf68, GLDC,
RNF157, GMIP, SLC1A4, LMAN1L, RAC2, SLC26A6, IARS1, ARHGEF6, GPR132, NOPCHAP1, IRAK1BP1, GALNS, LPAR1, ETV5, ENTREP2, SYK, GLB1L, SLC46A3, SLC7A1, APBA3, TEX50, ARID3B, STK4, GCH1, UNC13D,
CHAD, DHFR, EDARADD, SRSF2, USP27X, ZNF367, GNAT1, ARHGEF3, SCN11A, ZNF182, CCDC183, LMO1, KCNMA1, CCDC134, CDNF, LY6D, AUTS2, EIF4EBP1, ATF3, NXPH4, GSR, PCOLCE2, ADSL, NFKB2, MTHFD2,
SGCB, HELQ, ARID5A, ARID3A, RELL1, KLK8, LRRC49, TAL1, ERF, SLA, FAAP20, SHCBP1L, PRKAB2, PIK3AP1, MYADM, CHEK1, ALDOC, CAND2, ADAM19, MED12L, CARD9, DTL, SLC43A2, MTOR, ZNF385A,
SERINC5, NAV1, FRY, CDC42BPG, MAGED2, TMED8, EFCAB11, CCDC120, REEP2, SLC6A9, KLHL30, ENAH, IL2RG, BYSL, C19orf38, OTUB2, MPP2, CHRM5, SFMBT2, FAT3, JDP2, IL27RA, CDC45, TLR9, URGCP,
B3GNT8, CDK2, CPNE2, NAB1, PIM1, EHD2, SEMA4B, TTL, ART4, TYRO3, HIBADH, RBM47, SECISBP2L, CACNB2, EPS8, GNB4, RNF208, TERT, ENTPD7, SH3GL1, ACSL1, CD164, CPEB4, SAMD1, UTP20,
AP1B1, PCNA, GCLM, PLD4, GNS, PRKAA2, CYBB, AGBL3, GLIPR1, LGMN, TEF, VEGFA, CD36, FGL2, ACSBG1, PON3, CNRIP1, LNPK, CIITA, NCF1, NPTN, PSME4, LGALS1, BICD1, SPIB,
PACS2, GAS7, PPP1R1B, B4GALT4, MUC5B, PHF19, ECHDC2, AK9, PITPNM1, HPS3, CEP72, NFKB1, CYTH4, SLC12A4, SLAMF1, TMEM140, DST, SHROOM2, GNPDA1, LHX2, SLC25A12, CD84, NSF, LZTFL1, CNST,
ELL2, SLURP1, CNDP2, FLT3, ARL5C, SYTL1, LRRN3, DDIT3, ARL8B, IGSF8, PLEKHG3, GPD1L, SYS1, MKRN3, EML5, LIFR, GRAMD2B, TTC39B, SAMHD1, FANCB, SPNS1, LAPTM5, PEA15, HLA-DQA1, PROS1,
CASD1, ODAD4, BANK1, C18orf54, NIBAN2, SDS, PLCB2, DUSP9, NSDHL, GRB7, LTN1, KLHL23, TEAD1, PCYT1A, BCAT1, TEX264, MICAL3, CHAC1, COTL1, MYCN, CA9, S100A11, REV3L, LRTM2, DHRS9,
DENND1A, CCND3, APOF, ZC3HAV1L, ZNF221, EFHD1, NOVA1, PRDX3, ITGB2, MMS19, CEP162, ANGPTL7, CLN3, POLR1H, TM7SF2, POLG, MKS1, MCM5, PDLIM1, EPCIP, AIM2, ANKRD33B, DNAJC15, CAPN5, ZMYND19,
CDH17, SEMA6D, MGST1, BST1, RIGI, HAT1, RPS6KA1, PACSIN2, ABRAXAS1, PASK, HESX1, IKZF3, PHKA1, CD74, GPD2, WDFY3, ZDHHC2, CCDC90B, LARGE1, CAST, CELF5, CCR7, CD82, GPAT3, CARMIL2,
IL7R, YARS1, HTR2B, CLCN5, ARL4C, TNFRSF13C, WDR75, CELA1, USP40, VWA7, CISD2, IPMK, FCGR1A, HPSE, RHBDF2, FOXC1, STAC2, SLC16A14

Decreased expression (865):
AADAC, ABCC4, ABHD2, ACTG2, ACVR1, ACVR2B, ADGRF1, ADGRG1, ADGRL2, ADNP2, AFAP1, AFAP1L1, AGA, AGAP1, AGO1, AIF1L, AJUBA, AK4, AKR1B1, ALPL, ALS2, AMELX, AMOTL1, ANKIB1, ANKRD13B,
ANKRD50, ANKRD6, ANKS1A, ANXA1, ANXA5, APH1B, ARAP2, ARFGEF3, ARHGAP18, ARHGAP19, ARHGAP23, ARHGAP42, ARHGAP6, ARHGEF17, ARHGEF5, ARID1B, ARID5B, ARL5A, ASAH2, ASAP2, ASNS, ASPH, ASPM, ASPNAT, ATG13,
ATG2A, ATG9B, ATOSA, ATP2B4, ATP8B4, ATRX, ATXN7L3B, AURKA, B2M, B3GALNT1, B3GALT1, B3GNT5, B4GALNT4, BACE1, BAG6, BAHCC1, BBC3, BBS9, BBX, BCL2, BCL2L14, BEND5, BEX3, BMI1, BMPR1A,
BNIP3L, BORA, BRWD1, BSN, BTBD2, BTG3, BTLA, C11orf24, C12orf42, C12orf75, C1orf174, C21orf91, C9orf152, C9orf50, CALCOCO1, CARD11, CARD6, CARMIL1, CASP6, CBR1, CCDC125, CCDC166, CCDC42, CCNA2, CCNB1,
CCND2, CCNF, CCNG1, CCNG2, CCNJL, CCR2, CD248, CD28, CDC20, CDC25B, CDC25C, CDCA2, CDK17, CDK18, CDK6, CDKN2B, CDKN2C, CDKN3, CDYL2, CELSR1, CEMIP2, CENPA, CENPB, CENPC, CENPE,
CENPF, CEP128, CEP170B, CEP55, CERS6, CHD3, CHMP2B, CHN2, CHST11, CHST15, CHST2, CHST3, CHSY1, CIB2, CIBAR1, CILK1, CIP2A, CIT, CITED1, CKAP4, CKAP5, CLCF1, CLDN12, CLNK, CNKSR3,
CNOT3, CNTNAP1, CNTRL, COQ8A, CORO2B, CPM, CPNE3, CRACR2A, CRADD, CREB5, CRLF1, CSGALNACT1, CST7, CSTF1, CTBP2, CTDSP2, CTIF, CTNNBIP1, CTR9, CTSE, CTXN1, CUL7, CUX1, CXADR, CXXC5,
CYP11A1, CYP19A1, CYP4V2, CYTH3, CYYR1, DAP, DBX1, DDX6, DENND11, DERL3, DGKH, DGLUCY, DHRS3, DHX32, DIS3L2, DKKL1, DLGAP4, DLK1, DMD, DMXL2, DNAAF4, DNAJC10, DNMBP, DNMT3A, DOCK6,
DOCK9, DPP4, DPYSL2, DRC4, DRC7, DTD2, DTX3L, DTX4, DYNC2I2, DYNLL2, DYNLT3, DYRK2, DZIP1, E2F5, EDA2R, EEF2, EEIG1, EEPD1, EGLN3, EHBP1, EID2, EIF5A2, ELK3, ELOVL4, ELOVL7,
EMID1, EMILIN2, EMP1, ENDOD1, ENDOG, ENPP6, EPAS1, EPB41L4B, EPC2, EPDR1, EPOP, ERBB3, ESPL1, ESR1, ESS2, EXOC4, EXOC6B, EXT1, FABP5, FAH, FAM117A, FAM135B, FAM171B, FAM174B, FAM217B,
FAM221A, FAM222B, FAM234A, FAM78B, FBLN1, FBXL19, FBXO10, FBXO32, FBXW8, FCHSD2, FECH, FGD5, FGF11, FILIP1L, FJX1, FKBP14, FLI1, FMNL3, FNBP1L, FNDC10, FNIP2, FOXJ2, FOXK1, FOXN3, FOXO3,
FRMD4A, FRMD4B, FSTL4, FZD3, FZR1, G2E3, GAA, GAB1, GAMT, GAS2L1, GCC2, GCNT1, GDF9, GFRA1, GFRA2, GGH, GIMAP4, GJA1, GKAP1, GMPR, GNAS, GNB5, GNE, GNG12, GNG4,
GNPDA2, GOLM2, GPC2, GPC6, GPHN, GPR119, GPR150, GPRIN3, GPSM2, GRB10, GSK3B, GSTO1, GTPBP10, GTSE1, GUCA1A, GYS1, H2AC25, H2AZ2, H3C13, HACE1, HDAC4, HDAC9, HDGFL3, HECA, HECTD2,
HES1, HIP1, HJURP, HLA-DMB, HLCS, HMGCLL1, HMGN3, HMMR, HNF1B, HNRNPUL1, HP1BP3, HRH2, HSD17B10, HVCN1, HYDIN, HYOU1, ICA1, ICOS, ICOSLG, IGBP1, IGF1R, IGF2, IGLL1, IGSF5, IL18R1,
IL18RAP, IL33, INCENP, INSR, IRAG1, IRF2, IRF4, ISYNA1, ITGA9, ITIH3, ITIH5, ITM2C, ITPR1, JAG1, JAK1, JCHAIN, JMY, JPT1, JUN, KANK1, KANK2, KASH5, KAT6B, KBTBD11, KCNG1,
KCNK5, KCNMB4, KCNN4, KDM3B, KDM4A, KDM5B, KIAA1671, KIF11, KIF13A, KIF14, KIF18B, KIF20A, KIF2C, KIFAP3, KIT, KLF7, KLF9, KLHDC2, KLHL22, KMT2D, KNSTRN, KPNA2, KYAT1, L3MBTL3, LARS2,
LAX1, LGR4, LHFPL2, LMBR1, LMTK3, LPCAT2, LPIN1, LRBA, LRP5, LRRC61, LRRK1, LRRTM2, LSS, LY75, MACROD2, MAGED1, MAGI2, MAN1A1, MAN1C1, MAN2A2, MAP2K5, MAP3K20, MAP6, MAP9, MARCHF8,
MARCKS, MARVELD1, MCOLN2, MCTP1, MDFI, MED13L, MEF2C, MELK, METTL27, MEX3A, MEX3B, MFGE8, MFHAS1, MGAT5, MGLL, MGST2, MICALL1, MICALL2, MIDN, MIER2, MIER3, MIGA1, MIIP, MIMS2, MLEC,
MMP11, MMP15, MNT, MPI, MPP7, MPRIP, MRPL24, MRPS35, MTA3, MTMR12, MVB12B, MXD4, MYBPC1, MYH10, MYH9, MYLK, MYO10, MYO7A, NAV2, NBDY, NCAM2, NCAPD2, NCAPH, NCS1, NDE1,
NDRG1, NEDD4, NEDD4L, NEDD9, NEK3, NET1, NETO2, NEURL1B, NFATC2, NHSL1, NINL, NIPSNAP2, NISCH, NKD1, NKG7, NLRC3, NLRC5, NLRP3, NME4, NMRK1, NOL4L, NOVA2, NPEPL1, NPTXR, NR3C1,
NRGN, NRIP1, NRP1, NRXN2, NSD1, NSMF, NT5DC2, NUAK2, NUDT4, NUMA1, NUSAP1, ODF2, OLIG3, OMA1, OSBPL5, OTUB1, OXR1, P2RX7, PAG1, PAIP2, PALM2AKAP2, PAN3, PAQR5, PAQR8, PARD6G,
PARP1, PARP8, PARPBP, PAWR, PBXIP1, PCDH11X, PCDH17, PCDHB14, PCDHGC3, PCDHGC4, PCED1A, PCGF2, PCNT, PCP4, PDCD1, PDE11A, PDE7A, PDE8A, PGR, PHKA2, PHLDB3, PIF1, PIGQ, PIK3R5, PIMREG,
PITPNC1, PJA1, PKD2, PKP3, PLAUR, PLCB4, PLCG2, PLCH1, PLCL1, PLEC, PLIN2, PLK1, PLK2, PLOD2, PLSCR3, PLSCR4, PLXDC2, PLXNA3, PLXNB2, PMAIP1, PNRC1, POFUT3, POGK, POLR3B, POU6F1,
PPFIA1, PPIC, PPM1J, PPM1L, PPP1R13B, PPP1R9B, PPP2R5C, PRAG1, PRC1, PRDX4, PRKAR2A, PRKCE, PRKCQ, PRKD3, PRMT2, PRSS16, PSD3, PTCH1, PTP4A3, PTPRJ, PTPRS, PUM1, RAB11FIP5, RAB31, RAB32,
RABGAP1, RACGAP1, RAI14, RALBP1, RAMP1, RAPGEF3, RAPH1, RASA4, RASGRP3, RASL10A, RASL11A, RAVER1, RBBP9, RBL2, RCBTB1, RETSAT, RGMB, RGS18, RGS3, RGS8, RHOB, RHOBTB3, RHOD, RINL, RIPOR2,
RNF122, RNF141, RNF144A, RNF144B, RNF150, RNF169, RNF26, RNF32, RNF38, RNF43, RPL21, RPS6KA2, RPS6KA3, RPS6KC1, RUFY3, RUFY4, S1PR2, SCML4, SELENON, SEMA4C, SERF1B, SERPINI1, SESN3, SESTD1, SGMS1,
SGO2, SGPP1, SH2D2A, SH3KBP1, SHFL, SIGIRR, SIMC1, SIPA1L1, SIRT6, SKA3, SLC14A1, SLC15A3, SLC16A5, SLC25A1, SLC29A2, SLC29A4, SLC2A13, SLC2A9, SLC30A4, SLC36A4, SLC39A10, SLC52A2, SLC7A7, SLITRK3, SMAD1,
SMAD4, SMARCC1, SMIM10L2A, SMIM14, SMO, SMTN, SNN, SNRPA, SNTG2, SNX18, SORL1, SOX11, SOX12, SOX4, SOX5, SPAG5, SPAG6, SPEF1, SPINDOC, SPINT2, SPIRE1, SPMIP4, SPP1, SPSB4, SPTBN1,
SPTSSA, SRP72, SSBP3, SSC5D, SSH1, SSH2, ST3GAL5, ST6GAL1, ST6GALNAC3, ST8SIA4, STAG3, STAP1, STARD10, STC2, STIL, STIM2, STK10, STK26, STK39, STUM, STX5, STXBP6, SVIL, SVIP, SYNE2,
SYNE3, TACC2, TANC1, TANC2, TAP1, TAX1BP3, TBC1D16, TBC1D25, TBC1D32, TBCEL, TBXA2R, TCP11L2, TDRD7, TECPR1, TENM4, TERF2, TES, TESMIN, TET1, TET3, TEX47, TFDP2, TFPI, TGFA, TGFB2,
TGFB3, TGFBR3, TGIF1, THNSL1, THRB, THSD1, TIAM1, TIMP3, TLN1, TLN2, TM7SF3, TMC4, TMEM108, TMEM119, TMEM132A, TMEM151B, TMEM176A, TMEM176B, TMEM223, TMEM255A, TMEM41A, TNFRSF10B, TNFSF10, TNFSF4, TNRC18,
TOP2A, TP53INP1, TPX2, TREM1, TREML2, TRIB1, TRIB2, TRIM16, TRIM62, TRIO, TROAP, TRPC6, TRPS1, TRRAP, TSC22D1, TSHB, TSHZ2, TSPAN17, TSPAN2, TTBK2, TTPA, TUBA1A, TUBA1C, TUBB, TUBB3,
TUBB4B, TUBB6, TUBGCP6, TUSC1, TWNK, UBA1, UBALD1, UBE2C, UBE2J1, UBLCP1, UCK2, UEVLD, URI1, USP3, USP33, USP54, VARS2, VASH2, VAT1L, VAV3, VIPAS39, VOPP1, VXN, WARS2, WBP1,
WDFY2, WDR37, WDR6, WWC2, WWP1, YIPF3, YPEL2, YPEL3, ZAP70, ZBTB10, ZC3H10, ZC3H4, ZC3H7B, ZCCHC7, ZDHHC1, ZDHHC23, ZEB1, ZFP2, ZFP36L2, ZFP41, ZFTA, ZHX2, ZNF184, ZNF296, ZNF354C,
ZNF507, ZNF512B, ZNF521, ZNF605, ZNF608, ZNF629, ZNF646, ZNF703, ZNF704, ZNF768, ZNF831, ZSCAN12, ZSCAN2, ZSWIM6, ZSWIM8

Gene list: GSE136238_1_v_2_ebf1_mouse
bm ebf1 ko 4oht 72h withdrawal [ebf1 ctl strain background f2 (c57bl6 ebf1kox129) bone marrow / b cell progenitor cells /variation retrovirally transduced pmig stable expression rna seq witdrawel vs bm ebf1 ko er 4oht [ebf1 er+4oht strain background f2 (c57bl6 ebf1kox129) bone marrow / b cell progenitor cells /variation retrovirally transduced pmig stable expression tamoxifen dependant rna seq cultured (RummaGEO, )
Study: GSE136238
Link: https://rummageo.com/term-search?q=GSE136238
